Organism: Homo sapiens
Source: Harmonizome dataset LINCS L1000 CMAP Signatures of Differentially Expressed Genes for Small Molecules
Set type: small molecule perturbation
Association: gene-small molecule associations by differential expression of gene following small molecule perturbation
Measurement: gene expression by L1000 assay

Increased expression (59):
SOX4 ALDH5A1 TSPAN8 CD44 OXTR S100P ADH1B KRT6B ATP9A ARID5B TMSB15A IRS2 SLC6A14 HSD17B2 SPRY2 PAWR CD55 PAM OSBPL1A KLF6 GPX2 CNPY3 RAB4A ID4 GJA1
TNFSF10 GARRE1 FXYD3 CHI3L1 MAFF CDKN1A DEPP1 FILIP1L BBOX1 PROM1 CEBPD DUSP6 OPTN CEACAM6 PAPSS2 CXADR EDN1 GADD45B LGALS4 VAT1 TM4SF1 HMGB3 DPYSL3 CYP3A5 ITGB5
TCN1 COL3A1 AQP3 POSTN CDH11 MUC5B SEMA5A XIST FABP4

Decreased expression (56):
PRAME, IGFBP3, PLOD2, DDIT4, SLC30A1, TG, MT1E, STC1, RHOC, ATG3, CLU, SLC7A5, PGM1, RAD23B, AK4, BNIP3, NRCAM, NAT1, ALDOC, H2BC12, LTF, SPAG4, SCARB1, ADGRG1, ALDH1A1,
ABAT, ESR1, MT1G, PDIA3, SLC39A14, ABHD6, ACKR3, PAX8, HMOX1, SFRP1, SORD, SPOCK1, 1060P11.3, IGFBP5, MLLT11, CA12, MT1F, MT1X, EMP3, CTSZ, TBX3, CXCL8, DHRS2, TKTL1, ANPEP,
HHEX, FAM162A, WNT5A, ABCG2, ADI1, HILPDA

Gene list: BRD-K67868012_PI-103_HA1E_24_h_0.04_um
